Organism: Homo sapiens
Source: Harmonizome dataset Tahoe Therapeutics Tahoe 100M Perturbation Atlas
Set type: drug perturbation
Association: gene-drug perturbation associations by differential expression of gene following drug perturbation
Measurement: gene expression by RNA-seq

Increased expression (100):
- FMN1 (formin 1)
- GBE1 (1,4-alpha-glucan branching enzyme 1)
- SLC39A11 (solute carrier family 39 member 11)
- MSI2 (musashi RNA binding protein 2)
- CHST11 (carbohydrate sulfotransferase 11)
- TXNRD1 (thioredoxin reductase 1)
- ZFAND3 (zinc finger AN1-type containing 3)
- PTPRG (protein tyrosine phosphatase receptor type G)
- LSAMP (limbic system associated membrane protein)
- FMNL2 (formin like 2)
- NAV2 (neuron navigator 2)
- FNDC3B (fibronectin type III domain containing 3B)
- HNRNPA2B1 (heterogeneous nuclear ribonucleoprotein A2/B1)
- NAMPT (nicotinamide phosphoribosyltransferase)
- FRMD4A (FERM domain containing 4A)
- HSP90AB1 (heat shock protein 90 alpha family class B member 1)
- ANKRD11 (ankyrin repeat domain 11)
- UBE2E2 (ubiquitin conjugating enzyme E2 E2)
- PRELID2 (PRELI domain containing 2)
- NRG3 (neuregulin 3)
- BTAF1 (B-TFIID TATA-box binding protein associated factor 1)
- ASPH (aspartate beta-hydroxylase)
- CXCL8 (C-X-C motif chemokine ligand 8)
- KCNQ5 (potassium voltage-gated channel subfamily Q member 5)
- OGT (O-linked N-acetylglucosamine (GlcNAc) transferase)
- LINGO2 (leucine rich repeat and Ig domain containing 2)
- CTNNA1 (catenin alpha 1)
- TRIO (trio Rho guanine nucleotide exchange factor)
- ATP13A3 (ATPase 13A3)
- TFRC (transferrin receptor)
- DST (dystonin)
- PPFIA1 (PPFI scaffold protein A1)
- SPAG9 (sperm associated antigen 9)
- CHD1 (chromodomain helicase DNA binding protein 1)
- PRKDC (protein kinase, DNA-activated, catalytic subunit)
- SMG1 (SMG1 nonsense mediated mRNA decay associated PI3K related kinase)
- GPHN (gephyrin)
- DLG1 (discs large MAGUK scaffold protein 1)
- CLIP4 (CAP-Gly domain containing linker protein family member 4)
- ELL2 (elongation factor for RNA polymerase II 2)
- GARS1 (glycyl-tRNA synthetase 1)
- NPM1 (nucleophosmin 1)
- PABPC1 (poly(A) binding protein cytoplasmic 1)
- BACE2 (beta-secretase 2)
- ERO1A (endoplasmic reticulum oxidoreductase 1 alpha)
- FSTL5 (follistatin like 5)
- SEPTIN9 (septin 9)
- EPB41L2 (erythrocyte membrane protein band 4.1 like 2)
- HIVEP2 (HIVEP zinc finger 2)
- HNRNPU (heterogeneous nuclear ribonucleoprotein U)
- SPTBN1 (spectrin beta, non-erythrocytic 1)
- CA8 (carbonic anhydrase 8 (inactive))
- KAZN (kazrin, periplakin interacting protein)
- AGAP1 (ArfGAP with GTPase domain, ankyrin repeat and PH domain 1)
- LAMP2 (lysosome associated membrane protein 2)
- NOTCH2 (notch receptor 2)
- COG5 (component of oligomeric golgi complex 5)
- MAGI3 (membrane associated guanylate kinase, WW and PDZ domain containing 3)
- PTPRM (protein tyrosine phosphatase receptor type M)
- TBL1XR1 (TBL1X/Y related 1)
- PLOD2 (procollagen-lysine,2-oxoglutarate 5-dioxygenase 2)
- CNIH3 (cornichon family AMPA receptor auxiliary protein 3)
- RYBP (RING1 and YY1 binding protein)
- FHIT (fragile histidine triad diadenosine triphosphatase)
- IPO7 (importin 7)
- EIF4G1 (eukaryotic translation initiation factor 4 gamma 1)
- CMSS1 (cms1 ribosomal small subunit homolog)
- PTK2 (protein tyrosine kinase 2)
- ADAM17 (ADAM metallopeptidase domain 17)
- TUSC3 (tumor suppressor candidate 3)
- SFTPA2 (surfactant protein A2)
- FLNB (filamin B)
- HSPA9 (heat shock protein family A (Hsp70) member 9)
- SOD2 (superoxide dismutase 2)
- SMYD3 (SET and MYND domain containing 3)
- SND1 (staphylococcal nuclease and tudor domain containing 1)
- SMAD3 (SMAD family member 3)
- IL1RAPL1 (interleukin 1 receptor accessory protein like 1)
- FLNA (filamin A)
- MAP4 (microtubule associated protein 4)
- NEDD4L (NEDD4 like E3 ubiquitin protein ligase)
- UBA6 (ubiquitin like modifier activating enzyme 6)
- RERE (arginine-glutamic acid dipeptide repeats)
- HUWE1 (HECT, UBA and WWE domain containing E3 ubiquitin protein ligase 1)
- LRBA (LPS responsive beige-like anchor protein)
- ITPR1 (inositol 1,4,5-trisphosphate receptor type 1)
- NBAS (NBAS subunit of NRZ tethering complex)
- NAP1L1 (nucleosome assembly protein 1 like 1)
- LRPPRC (leucine rich pentatricopeptide repeat containing)
- ZNF638 (zinc finger protein 638)
- DYNC1H1 (dynein cytoplasmic 1 heavy chain 1)
- GMDS (GDP-mannose 4,6-dehydratase)
- IGF2BP2 (insulin like growth factor 2 mRNA binding protein 2)
- HNRNPA1 (heterogeneous nuclear ribonucleoprotein A1)
- ENAH (ENAH actin regulator)
- CORO1C (coronin 1C)
- MYH9 (myosin heavy chain 9)
- IGFN1 (immunoglobulin like and fibronectin type III domain containing 1)
- MARCHF1 (membrane associated ring-CH-type finger 1)
- MDGA2 (MAM domain containing glycosylphosphatidylinositol anchor 2)

Decreased expression (100):
- FN1 (fibronectin 1)
- VIM (vimentin)
- GAPDH (glyceraldehyde-3-phosphate dehydrogenase)
- RPS3 (ribosomal protein S3)
- RPS6 (ribosomal protein S6)
- TMSB10 (thymosin beta 10)
- FTL (ferritin light chain)
- ANKRD1 (ankyrin repeat domain 1)
- SERPINE2 (serpin family E member 2)
- RPL35A (ribosomal protein L35a)
- NLGN1 (neuroligin 1)
- MT2A (metallothionein 2A)
- PTMA (prothymosin alpha)
- B2M (beta-2-microglobulin)
- IFI6 (interferon alpha inducible protein 6)
- POTEF (POTE ankyrin domain family member F)
- RPS13 (ribosomal protein S13)
- TPT1 (tumor protein, translationally-controlled 1)
- RPLP1 (ribosomal protein lateral stalk subunit P1)
- RPS21 (ribosomal protein S21)
- RPL31 (ribosomal protein L31)
- RPL19 (ribosomal protein L19)
- HLA-B (major histocompatibility complex, class I, B)
- RPLP2 (ribosomal protein lateral stalk subunit P2)
- RPL34 (ribosomal protein L34)
- RPL37A (ribosomal protein L37a)
- SPARC (secreted protein acidic and cysteine rich)
- RPS8 (ribosomal protein S8)
- S100A9 (S100 calcium binding protein A9)
- EIF1 (eukaryotic translation initiation factor 1)
- RPS23 (ribosomal protein S23)
- CCND1 (cyclin D1)
- RPL36A (ribosomal protein L36a)
- RPL36 (ribosomal protein L36)
- RPL38 (ribosomal protein L38)
- RPL11 (ribosomal protein L11)
- RPL23 (ribosomal protein L23)
- ACTG1 (actin gamma 1)
- RPS17 (ribosomal protein S17)
- IFI16 (interferon gamma inducible protein 16)
- AKAP9 (A-kinase anchoring protein 9)
- RPS27A (ribosomal protein S27a)
- RPS14 (ribosomal protein S14)
- RPS11 (ribosomal protein S11)
- IFITM3 (interferon induced transmembrane protein 3)
- RPS12 (ribosomal protein S12)
- RPL27 (ribosomal protein L27)
- S100A10 (S100 calcium binding protein A10)
- FTH1 (ferritin heavy chain 1)
- RPL12 (ribosomal protein L12)
- S100A6 (S100 calcium binding protein A6)
- HMGA1 (high mobility group AT-hook 1)
- ENO2 (enolase 2)
- TAX1BP1 (Tax1 binding protein 1)
- CDK6 (cyclin dependent kinase 6)
- RPS29 (ribosomal protein S29)
- RPS25 (ribosomal protein S25)
- ARPC1B (actin related protein 2/3 complex subunit 1B)
- CTSD (cathepsin D)
- RPL26 (ribosomal protein L26)
- IFIT3 (interferon induced protein with tetratricopeptide repeats 3)
- VDAC1 (voltage dependent anion channel 1)
- RPL9 (ribosomal protein L9)
- HLA-A (major histocompatibility complex, class I, A)
- RPS19 (ribosomal protein S19)
- RPS24 (ribosomal protein S24)
- RPS15 (ribosomal protein S15)
- RPS10 (ribosomal protein S10)
- UBA52 (ubiquitin A-52 residue ribosomal protein fusion product 1)
- KLHL24 (kelch like family member 24)
- RPLP0 (ribosomal protein lateral stalk subunit P0)
- PMP22 (peripheral myelin protein 22)
- TPI1 (triosephosphate isomerase 1)
- RPL35 (ribosomal protein L35)
- HDAC9 (histone deacetylase 9)
- RPL37 (ribosomal protein L37)
- MT1X (metallothionein 1X)
- YWHAB (tyrosine 3-monooxygenase/tryptophan 5-monooxygenase activation protein beta)
- SQSTM1 (sequestosome 1)
- CHCHD2 (coiled-coil-helix-coiled-coil-helix domain containing 2)
- MAP1LC3B (microtubule associated protein 1 light chain 3 beta)
- LAMTOR5 (late endosomal/lysosomal adaptor, MAPK and MTOR activator 5)
- HSPB1 (heat shock protein family B (small) member 1)
- TNNC1 (troponin C1, slow skeletal and cardiac type)
- UQCRB (ubiquinol-cytochrome c reductase binding protein)
- RPL8 (ribosomal protein L8)
- APOD (apolipoprotein D)
- ZBTB20 (zinc finger and BTB domain containing 20)
- ZKSCAN1 (zinc finger with KRAB and SCAN domains 1)
- TAGLN2 (transgelin 2)
- PSMA7 (proteasome 20S subunit alpha 7)
- PFN1 (profilin 1)
- IFIH1 (interferon induced with helicase C domain 1)
- SP100 (SP100 nuclear body protein)
- RPS27 (ribosomal protein S27)
- UQCRQ (ubiquinol-cytochrome c reductase complex III subunit VII)
- TUBB (tubulin beta class I)
- OAZ1 (ornithine decarboxylase antizyme 1)
- CBX3 (chromobox 3)
- RPL22L1 (ribosomal protein L22 like 1)

Gene set: c-Kit-IN-1_SK-MEL-2
c-Kit-IN-1 perturbation in SK-MEL-2 cell line (Tahoe Therapeutics)
